BRD-K94325918_-666_MCF7_6.0_h_10.0_um
Homo sapiens, Harmonizome dataset LINCS L1000 CMAP Signatures of Differentially Expressed Genes for Small Molecules

Set type: small molecule perturbation
Association: gene-small molecule associations by differential expression of gene following small molecule perturbation
Measurement: gene expression by L1000 assay

Increased expression (65):
AKR1C2, KEAP1, SPATA2, SLC7A11, NRN1, PIR, LRP8, RIT1, TENT5A, TRIB1, CLU, GADD45A, NKX3-1, ME1, CYP1B1, PMAIP1, OPN3, CXCL8, PLK2, HMOX1, DUSP4, SCYL3, FEM1C, MCL1, TXNRD1,
S100P, DCLK1, DNAJB1, IGF2BP3, AKR1B10, ATF3, FOSL1, CYP1A1, ALDH3A1, HCAR3, KYNU, IRS2, PTHLH, NQO1, DKK1, TNPO1, KHDC4, TXNL4B, TSKU, TIPARP, ADM, OSER1, GCLM, PGD, ZYX,
FZD7, TRIM16, NRCAM, G6PD, CXCL1, NAMPT, ABHD4, CBR3, KDM3A, JUN, MAPKAPK2, CD163, AKR1C1, SERTAD2, TPD52L1

Decreased expression (53):
1060P11.3, ADH1B, ALDH1A2, C7, CD200, COL3A1, CYP3A5, DDC, DHCR24, DKK3, DPP4, EDNRB, EFEMP1, EIF5, ENPP2, FGFR3, FGL1, FXYD2, GATM, GRK5, HLA-DQB1, IDH2, IFITM3, IL1R1, IL33,
ISG15, JAM3, LGR5, MYRF, NR2F1, PAPSS2, PBLD, PEG3, PRSS2, PTGDS, PXDN, RAPGEF5, RARRES2, REG1B, RGS4, SAMSN1, SERPINA1, SH3BGRL, SHB, SLC39A8, SPINK1, THBS1, THBS2, TM4SF4, TPPP3,
UCP2, VCAN, VIM
